Organism: Homo sapiens
Source: Enrichr library LINCS L1000 Chem Pert
Set type: genes differentially expressed after treatment with a drug or compound
Resource: https://clue.io/

Up-regulated or higher (32):
BACE2 BCL6 CLEC2B COL1A1 CTSB CXCL14 DUSP6 EIF2S3 EMX2 FDFT1 FGB GDF15 GNG11 GSN ID4 IFI16 IL6 LUM MT1M NNMT PLA2G2A PTX3 RAC2 RHOV RPL37A
SCGB2A1 SCGB2A2 SERPINA3 SERPINE1 SERPING1 SLC6A8 TFPI

Down-regulated or lower (21):
HNRNPD, BZW2, ALOX5, SPINT2, KLF4, GOLGA8B, NAT1, CLC, CSTA, GALNT3, EIF1AY, GOLGA8A, CFD, PHGDH, ENOPH1, ASNS, JAG1, IGFBP2, ANXA3, GABRP, MNDA

Gene list: LJP007 HEPG2 24H-everolimus-3.33
